# Hydroxyurea-59 mg/kg in Saline-Rat-Spleen-0.25d

Organism: Rattus norvegicus
Source: Enrichr library DrugMatrix
Set type: genes differentially expressed in rat or human cells and tissues after a compound
Resource: https://ntp.niehs.nih.gov/drugmatrix/

Up-regulated or higher (282):
Abhd8, Abi1, Abtb2, Acsl4, Acta1, Acta2, Adora3, Adra1b, Agxt2, Akap17a, Akap4, Alox5ap, Alpk3, Amfr, Amy2-ps2, Anapc2, Ankrd13a, Anxa1, Ap1s2, Arhgap11a, Arl8b, Arrb2, Asgr2, Asic3, Asxl1,
Tat, Atp1a3, Atp5f1a, Atp6v0b, B3GNT1, B3gnt7, Baat, Banf1, Baz1b, Bola1, Bud23, C5ar1, Capg, Capn15, Capn9, Cbln2, Cbx5, Ccng1, Cd47, Cd63, Ceacam1, Ceacam9, Cela1, Cenpt, Chst10,
Chst12, Clps, Clta, Cma1, Col1a1, Cotl1, Cox14, Cox5a, Coxfa4l3, Cpa1, Cpa3, Cpb1, Cpne3, Creb1, Ctrl, Cxcl16, Cyp1a1, Dapk1, Ddx24, Dgat2, Diaph1, Dohh, Dstn, Dusp2, Efnb3,
ELA2, Emc6, Etfb, Ethe1, F5, Faap24, Fam98c, Fbxo9, Fcnb, Fgl2, Flna, Folr1, Foxa3, Foxn3, Fth1, Galnt2, Gatad2b, Gbe1, Gda, Ggh, Ghdc, Gldc, Glyatl2, Gmfg, Gp2,
Gpha2, Gpsm3, Grsf1, Gss, Gsta2, Gstp1, Gzma, Haao, Hipk3, Hmbs, Hmga2, Hmgb1, Hmgn1, Hp, Hrk, Hspa5, Ibsp, Igfbp5, Il2rb, Itpa, Jak3, Jun, Katnbl1, Kdelr2, Khk,
Klf6, Kmt2b, Kti12, Lage3, Laptm5, Lcn2, Lcp2, Ldha, Ldhal1, Leng9, Lgals1, Lgals3, Lgalsl, LOC366772, Lrg1, Ltb4r, Lyl1, Lypla2, Lyz2, Mapk14, Mbd3, Med1, Mgst1, Mif, Mknk1,
Mmp2, Mmp9, Mrpl28, Mrps5, Msrb1, Mtus1, Muc17, Mxd4, Myh9, Myo9a, Ndufa3, Ndufb7, Nfe2, Nipsnap3a, Nkg7, Nomo1, Npy, Nxph4, Oas1k, Odc1, Orm1, P2rx2, Papola, Papss1, Pcsk7,
Pcyt1a, Pdlim1, Pgam1, Pgap6, Pglyrp1, Pip5k1c, Pkd2, Pla2g1b, Plbd1, Pld2, Plxna3, Pola2, Polr2i, Popdc2, Ppm1f, Ppp2cb, Ppp3ca, Ppp4r3a, Prg2, Prph, Prpsap2, Prr13, Psma4, Psmb4, Psmd11,
Ptpn11, Ptpn18, Ptpn7, Pts, Rab27a, Rai14, Ralb, Rasa3, Rassf5, Rbpms2, Rhoc, Rhog, Rnasel, Rnpep, Rpia, Rpl29, Rpl35a, Rps17, Rps8, Rrp7a, S100a9, S100b, Sap30bp, Sars1, Scn4a,
Sdf4, Septin5, Serpina3m, Serpini2, Sertad2, Sh2b1, Sh3bgrl3, Shmt2, Skap2, Slc4a1, Slc7a12, Slk, Smad5, Sod2, Son, Spon2, Spp1, Src, Srgn, Srrm2, Sstr2, Stk38, Stmn1, Stx1b, Stx5,
Sycn, Tacc3, Tacr1, Tagln2, Tln2, Tmed10, Tmem147, Tnc, Tnf, Tnfrsf11b, Tnfsf12, Tpm2, Tpsb2, Trap1, Triobp, Trnt1, Tsc22d4, Uqcrh, Usp2, Vamp1, Vamp4, Vim, Vipr1, Vps51, Vsir,
Vwf, Wbp1l, Wdr1, Xpo1, Ywhag, Ywhah, Zranb3

Down-regulated or lower (318):
Abi3bp, Acd, Acp5, Actl6a, Adgre5, Adss2, Akt2, Alad, Alas2, Alox15, Anp32e, Apoe, Arap1, Arf4, Arf5, Arhgap27, Arhgdib, Arhgef18, Arl5c, Atad2, Atp1b3, Atp5mc2, Atp5mc3, Atp5pb, Azi2,
Bcas2, Bnip3l, Bola3, Bpgm, Bri3, Btf3, Btg2, C17h6orf62-ps1, C1h11orf58, C1qb, C1qbp, C1qc, Ca2, Ccdc47, Ccl5, Ccni, Cd36, Cd48, Cd53, Cd74, Cdc25b, Cdc42, Cdr2, Cept1, Cisd1,
Ckap5, Clec4a3, Clic2, Cltc, Cmpk1, Cnot8, Cnp, Col4a1, Copa, Copb2, Cox7a2l, Cp, Cpeb4, Creg1, Csrp1, Cstb, Ctbp1, Ctss, Cul3, Cxcl10, Cxcl11, Cxcl12, Cxxc5, Cyb561a3, Dazap1,
Ddx6, Dek, Dennd5a, Dnase1l3, Dusp7, Eef1b2, Eef1e1, Eef1g, Efr3a, Eif2s2, Eif5, Emb, Etnk1, Ets1, Fads1, Fam174a, Fbln5, Fbxl5, Fcmr, Fcna, Fech, Fnbp4, Furin, Gclm, Gdi2,
Glul, Gnb1, Grn, Gsr, Gstt3, Guk1, Gypc, Haus4, Hemgn, Hipk1, Hmgb2, Hmgn3, Hmox1, Hnrnpa1, Hnrnpk, Hnrnpm, Hprt1, Hspa8, Hspe1, Htra1, Iah1, Id3, Idh3g, Il16, Il2rg,
Impact, Ints13, Ipo7, Ivns1abp, Jchain, Jtb, Kansl2, Kel, Kgd4, Pnp, Lck, Lcp1, LOC100910973, LOC120101643, LOC685548, Lrba, Lrp1, Ltbp4, Ly86, Maf1, Mat2b, Mfge8, Mgp, Minpp1, Mkrn1,
Mmp14, Morc3, Mpc1, Mpst, Mrfap1, Ndel1, Ndfip1, Nedd4, Nek7, Cbfb, Notch2, Npc2, Npm1, Nptxr, Nsmaf, Nubp1, Nudt21, Numa1, Nup153, Nxt1, Osbpl9, Ostf1, Pabir1, Pcbp1, Pecr,
Pfdn5, Phb2, Pik3cd, Pkib, Plac8, Plcg1, Plin3, Pnrc1, Pnrc2, Pole4, Polr1h, Pon2, Ppa1, Ppp1cb, Ppp1cc, Ppp1r9b, Ppp2r1b, Ppp2r5c, Prdx1, Prdx2, Prex1, Prps1, Psma1, Psma6, Psmb10,
Psmb7, Psme1, Ptcd3, Ptprc, Rab5if, Rack1, Raly, Rarres2, Rbm3, Rbm39, Resf1, RGD1561181, Rheb, Rhot1, Rmnd5a, Rnf10, Rnf5, Rnps1, Rpl10, Rpl10a, Rpl12, Rpl23, Rpl32, Rpl39, Rpl6,
Rps10, Rps11, Rps19, Rps20, Rps3a, Rps6, Rpsa, Rraga, Rsad2, RT1-Da, RT1-DMb, Rtn1, Scoc, Sec11a, Selenof, Selenop, Selenow, Serp1, Serpinb9, Sert1, Sesn1, Sf3b2, Sft2d1, Shisa5, Slc20a2,
Slc25a36, Slc40a1, Slc48a1, Slpi, Sltm, Smc3, Smim14, Snn, Snrpel1, Snx3, Snx5, Sp110, Sparc, Spcs3, Sptbn1, Srsf11, Srsf5, Stap1, Stmp1, Stradb, Strn4, Sub1, Supt16h, Tagln, Tardbp,
Tfam, Tfrc, Tgfbr1, Timm23, Tmcc2, Tmed2, Tmem14c, Tmem50a, Tmpo, Tns1, Top1, Tprg1l, Tpt1, Trak2, Tram1, Trim28, Trim5, Trir, Tspan3, Tuba1b, Tubb4b, Tubb5, Txn1, Txnip, Uba2,
Ube2b, Ucp2, Uhrf2, Uqcrc2, Urod, Uso1, Vcam1, Vdr, Wbp2, Wipf1, Xpo7, Ybx3, Ypel4, Ythdf3, Zcchc7, Zfp36, Zfp36l1, Zmat2
